SA-1456195
Homo sapiens, Enrichr library LINCS L1000 Chem Pert Consensus Sigs

Set type: genes differentially expressed after treatment with a drug or compound
Resource: https://maayanlab.cloud/sigcom-lincs/#/Download

Up-regulated or higher (247):
ACAA2 ACSL1 ACVR1B ADCY3 ADGRG6 ADGRL2 ADH1B ADIPOQ ADM AGPAT2 AGPAT5 ALAS1 ALDOB ALOX5AP ANAPC1 ANXA10 AOC1 ASB13 ASPA ATAD2 ATP1A1 ATXN7L3B AZGP1 B4GALT5 BCL11A
BEX1 BGN BHMT BHMT2 BLM BMP7 BRINP1 BST2 BTK BTNL8 CA2 CA9 CALB2 CAND1 CAPG CASP2 CCDC86 CCNF CCT5 CD37 CD82 CDCA4 CDK6 CDV3 CES2
CHAC1 CHEK1 CNN2 COL1A2 COL3A1 COL9A2 CTNND1 CTSG CXCL14 CYB5A CYP26A1 CYP2J2 DAXX DCHS1 DDX21 DEFB1 DHCR24 DHFR DLC1 DNAJA3 DPYD DPYS ECHDC3 EMP2 ENPEP
EPB41L4B EPHA2 ETFA FABP4 FABP5 FABP7 FAM234B FASN FBP1 FCN3 FKBP5 FLT1 FMO1 FMO2 FMO3 FOXC1 FSTL1 G0S2 GAL GATM GLS GNAQ GNAS HACD3 HEATR1
HEBP2 HOXB2 HOXB6 HPGD HSPA13 ICAM1 IDH2 IFIT1 IFIT3 IL1RAP ITGAE KCNJ16 KCNS1 KCTD20 KLK10 KLK11 KPNB1 LAMA4 LAMP3 LCP2 LGALS3BP LGALS4 LMNB1 LOX LPL
LRRC32 LRRC41 LRRC8D MBOAT2 MCCC2 MECOM MEIS1 MEIS2 MEST MGAT4B MGLL MME MRPL12 MRPS16 MSH6 MX2 MXRA5 MYO1B MZT2A NDUFC1 NEBL NEFH NELL1 NHERF1 NOL11
NQO2 NREP NUP85 OXA1L P2RX5 P3H2 PAK4 PBX3 PDZD2 PEG10 PER3 PFKFB3 PHKA1 PLAAT3 PLBD1 PLEKHJ1 PLIN1 PLIN2 PODXL POLD3 POLR3K POSTN PPP1R1A PPT1 PRB1
PRKCD PSG5 PTGER3 PTGER4 PTPN7 RAB21 RAD1 RARRES2 RBMS3 RETREG1 RFTN1 RGS1 RGS13 RGS4 RGS5 RHOBTB3 RNASE3 RNF128 RRM1 RSU1 RUFY1 SCRN1 SIX2 SLBP SLC16A1
SLC1A1 SLC25A24 SLC3A1 SLC75A1 SMCO4 SNX5 SNX7 SOX11 SPATS2L SPRY4 SRM SRPX SST ST14 STAG3 STK39 SV2A SYNPO TACSTD2 TAGLN2 TASOR2 TBX2 TCTN2 TENM3 TEX30
TFDP1 TFF2 TGFB3 TGFBR2 THY1 TLR4 TM4SF4 TMPO TNFSF10 TNFSF4 TNPO1 TOR1A TSPAN3 TSPAN8 TWIST1 UBE2C UPB1 VNN1 VPREB3 WASHC4 YIPF5 ZNF185

Down-regulated or lower (243):
DES, SLC30A1, CST3, PALLD, NCALD, SCG5, FN1, TRIM2, PLCB4, KRT7, EFHD2, CORO1C, TVP23B, CDC20, ISLR, PKIG, LRRFIP1, ZNF586, MPRIP, TNC, PDGFRL, PSMB9, ATP6V1D, IL33, KLHL24,
NFKB2, GALNT10, CLU, ASPH, ID4, SOX9, DNAJB1, QPCT, REEP1, SCRG1, MAGEA3, ADO, RNF11, TSPAN7, TSC22D1, ITK, RAMP1, COMP, RAB9A, DHRS2, CCZ1B, MCUB, PTCH1, OSR2, SFRP1,
SFXN3, ENO2, SYT1, ENTPD4, CSRP1, SFRP4, MAPK1IP1L, LTBP2, ODC1, MFAP5, NT5E, PCSK1, CCND2, FGF13, PRKACB, IL6R, NUPR1, MDK, LTF, MN1, MAGEB2, DCLK1, AMIGO2, ZMYM2, COL14A1,
HYOU1, MT1F, RHOB, PDLIM5, ARHGEF3, CSGALNACT1, C1RL, NPC2, MMP7, KRT15, IER5, AFP, ARPP19, FLNA, PBXIP1, GREB1, TFF1, DDIT4, TPBG, TNFAIP3, WNT5A, RNF167, PID1, S100A14, JARID2,
MT1G, FRZB, PDLIM3, MT1X, DUSP5, PTGS2, OBSL1, SNCAIP, MMP9, SERPINE2, CSTA, FXR1, CCL20, RHOC, MAGEA12, MKNK1, CRIP1, CCL4, FOSB, FKBP11, DIO2, GZMB, GALNT1, VGLL4, RARRES1,
CSF1R, LZTFL1, ACOX2, DSP, TGFBI, ATXN1, RAB40B, SERPINA1, MAF, VPS13C, GABARAPL1, CHST15, PNKP, KIT, CXCL5, SLC33A1, NDP, LONP2, COL4A5, CD163, CNN1, RAPGEF2, PCSK5, PLA2G4A, ADAMTS5,
DST, WASL, GLRX, CD44, STK17A, PRAME, HDAC4, ADAMTS1, WDR45, KYNU, SOX4, SRPK2, S100P, COL4A6, SRGN, DYNC1I1, STK38L, MUC5B, COPS7A, COL16A1, PRKCB, BAG2, MT1M, LTBP3, SYNM,
GRIA2, TIPARP, LAMC2, GLUL, CP, SETBP1, MLF1, MAP4K3, DOCK4, RUFY2, MAGEA6, PSMD2, SEC61G, F13A1, TBX3, RTN1, WDTC1, MB, MSX1, CTSL, TRPS1, AMMECR1, NCAM1, PPP3CA, MEF2C,
G3BP1, IFT20, CDC25B, S100A8, TCIM, SMTN, GPM6B, MYO5C, RBM6, TFF3, LPP, S100A9, NLRP2, SAT1, MAGEA1, MICAL2, VDR, ITGAV, PPP1R15A, MERTK, ZNF551, AGRN, CXCL8, HSPA6, COL7A1,
NTRK2, C1S, ING3, SLC39A8, CDK17, ETNK1, CD9, PIK3R1, SUB1, AGR2, HMOX1, PROM1, TPM2, PIR, SPON1, TOX3, MAP7, ESR1
